Gene list: K562 ALVESPIMYCIN 100NM 24H
Species: Homo sapiens
Database: Enrichr library Sciplex Drug Perturbation Signatures 2025
Set type: genes differentially expressed after treatment with a drug or compound
Resource: https://jaspar.elixir.no/

Up-regulated or higher (496):
PCYOX1, DYRK1A, WNK4, CYP3A5, RIOK3, SPNS1, WIPF3, JARID2, GOLGA4, EIF2AK1, LNPEP, RHCE, CCND3, ERC2, ZBTB20, PPP6R2, TNRC6A, SNAP29, TSPAN32, SDCCAG8, SLC40A1, RBM6, WDR26, PHKB, CLPX,
KLHL20, TFR2, SLC30A10, KDM4C, CCT4, CEP350, ARHGEF12, KCNT2, SUMF1, PCMTD1, CAMK2G, CDK19, CLCN6, AGO3, TXNIP, FBXL20, CLEC16A, MMAB, ARL8B, FBXL17, PUM1, MINDY3, SOS2, DLG1, FRYL,
SUPT6H, CLTC, BST2, ANO10, MAN2A2, NCOA2, BTRC, HELZ, PRR12, STRBP, NOSTRIN, DNAJC16, SAMD8, GAK, TOP1, PDE3B, GLE1, WAC, NKTR, KMT2C, CHPT1, HSP90AB1, PHC3, MAPKAP1, GCNT2,
TMEM87A, FASTKD1, ZMYM4, DMXL1, RCOR3, CAMKMT, PRKRIP1, TTC17, FHIT, UBE4B, WDR37, ATF7IP, VIRMA, CREB1, MAPK8IP3, XRN1, THSD4, CPED1, NBAS, CNOT2, ATP2B4, ATP11B, PPP3CC, TANGO2, SYDE2,
ZBTB43, TFDP2, PIKFYVE, NSMAF, SPPL2A, IQGAP2, FLNC, CRBN, SREBF2, SETD5, NPL, TUSC3, TNRC6B, KMT2A, SNX6, CA8, KDM2B, RPS6KC1, ZNF609, ARID4B, ANKRD27, GLG1, RIPOR3, SIPA1L3, ACSS2,
SLC25A37, PRPSAP1, ANKFY1, VPS35L, TMEM135, ZNF638, CDK17, GLYAT, APTX, TRA2A, FBH1, PAN3, MTMR3, SCAF11, FAM117A, ATAD2B, SLC36A1, ZFAND6, RAB2A, RNF38, KAT2B, KEL, ABCB10, INTS6, MCF2L2,
SPECC1, HERC1, ACBD3, ZNF431, MICU1, ZER1, FER, CCDC91, PIK3C2A, USP47, GSR, DHRS3, UBR3, SEC22A, MARK3, SUSD1, SRSF4, VPS41, F8, BLVRB, SPATS2, ZNF148, IP6K1, KANSL1, RABGAP1L,
ELP2, CTCFL, TMEM59, MKLN1, SHLD1, MED13, PIK3CA, RNF138, ST8SIA6, MNAT1, SLC44A5, PARD3, CNOT4, COL25A1, RAB5A, ZCCHC7, VPS54, TMEM164, RB1CC1, TATDN3, TCEA1, POGZ, PPM1H, SLC30A9, MTMR14,
MED23, EVI5, NEBL, INTS8, ERMAP, HBG2, CRPPA, NBEAL1, RNF14, ZKSCAN2, ABCA8, WNT5B, BPTF, DSCAM, TSC2, ADNP, ANKS1A, USP24, ZFC3H1, UIMC1, XIAP, TBC1D5, CNOT10, ROCK2, ZNF782,
CLIP1, NLRP1, EEF2K, RPSA, PTCD3, FRMD4A, ZNF292, TET1, TMEM245, SCAF8, TTBK2, RAB3GAP2, EPB41, ACTR3C, EZH1, ASAP1, DENND4A, ARPC2, CMC4, STK38, CDC42BPA, PTH2R, N4BP2L2, LGR4, FAM13A,
TBC1D32, SH3BGRL, PNISR, ZFYVE9, SFXN5, AFF4, CPOX, NEK1, TAMM41, LRRFIP2, UBR1, LTBP1, DOCK8, TOM1L2, ALG13, MYO18B, ATXN7L1, PRKN, BCAS3, PPHLN1, PCNT, DNASE1, TAPBP, SLC12A6, TET3,
UNK, RNF121, TDRD3, CUL2, PNPLA8, EPS15L1, CD58, KDM6A, ZMYND8, MOB1B, ABHD3, TRIP12, ASAH1, SSX2IP, MGST3, NR2C2, NECTIN2, NUP214, ELOVL6, HECTD4, NSMCE2, METAP2, FAM20B, ORAI2, NCOA1,
HSP90AA1, UBR5, CEP104, TMEM63A, ATE1, VPS13B, ITSN1, GALNT10, TAOK3, PIGU, DNAAF9, ANXA11, ATG2A, ANKRD13C, STX7, HMGCS1, ARFGEF2, NFAT5, STK10, ATG13, ATP9B, RAD9A, SNX9, SLC11A2, UBE2O,
CUL5, INTS6L, ELL2, WRN, GYPB, PICALM, SPG11, RPS8, SUCO, ANTXR2, RSRP1, FAR1, GOLGA1, SWT1, SAMTOR, PCMT1, LMBR1, TAF12, CAPZA2, MBTD1, COP1, MON2, RPL31, TXK, RPS6KA3,
TSC1, BSDC1, DCAF5, MAN1A2, SLCO1A2, CUX1, CLASP2, ANKRD17, PI4KA, COG5, RAPGEF2, TRIM33, ACSM3, TMEM131L, DNAJC6, UBE2H, CHD6, DDX17, NCOR1, ACTR2, ANXA7, PLOD1, PPIL2, SNX1, ZZZ3,
TP53BP2, GAB3, VPS13D, TESC, DMD, BRWD1, ZBTB38, CLASP1, AVL9, NFYC, MED12, SLC25A13, OXSR1, SLC25A21, MSH3, STAT5B, PFKFB4, NIPBL, F11R, ITGB1, ACVR1, MORC2, TENM1, COPA, TBC1D8,
ZNF714, HECTD1, MEGF9, RNF215, GMCL1, GYPE, TMEM39A, STYXL1, EEIG2, ECI2, NPRL3, CCDC32, TCF7L2, MBD5, PKN2, ACIN1, AHCYL2, SPIDR, SLC35F5, ABHD5, TCF3, DNAJC7, ZNF644, VPS53, BIRC6,
PRAME, VPS39, FYN, TMEM181, WWP2, GOLGA2, ARHGAP28, ABO, HIBCH, RPAP2, RELN, ANKMY1, INO80, HIRA, HBE1, PARP4, TMEM120B, MPHOSPH9, RHOT1, EXOC2, MTHFR, PLD3, PLCD1, CTPS2, RNF216,
GPHN, MFSD2B, HERC4, TLK2, TASOR2, FARS2, XKR3, MCPH1, TAF1, TANC2, KIAA1328, SH3GL3, CR1L, NCOA6, FAXDC2, CORO1C, IMMP1L, RERE, ATF7IP2, ZNF24, HBG1, DCAF6, NPEPPS, CLCN3, CCS,
PDCD4, CDC27, SQSTM1, OSBPL6, SPTA1, RAB6A, SEC31A, ATM, SSBP3, ST3GAL2, FAM13B, CASTOR2, TTC3, DYNC2I1, BMPR1A, PCNX4, R3HDM2, CPQ, STAT2, FLOT2, CPEB1

Down-regulated or lower (500):
AAK1, AARS1, ACACA, ACLY, ACO2, ACSL3, ACTN4, ADAMTS14, ADAMTS3, ADD3, ADGRB3, ADGRV1, AHCTF1, AIG1, AK1, AKAP11, ALDH1A2, ALG8, AMOTL1, ANGPT1, ANK3, ANKRD11, ANP32B, AP2M1, AP3B1,
ARHGAP11B, ARHGAP18, ARHGAP21, ARHGAP24, ARHGAP6, ARHGEF2, ARID1B, ARL15, ARV1, ASCC3, ASF1B, ASPM, ATAD2, ATAD5, ATL2, ATP2A2, B4GALT5, BACH2, BAIAP2L1, BAZ1A, BAZ1B, BCAT1, BCL2L1, BCOR, BCR,
BLM, BLTP3A, BMP2K, BRCA1, BRD4, BRI3BP, BRIP1, BTBD1, BZW2, CALN1, CALR, CALU, CAPZA1, CARD11, CARS1, CAVIN1, CBFA2T3, CCDC18, CCNI, CCNY, CCSER2, CCT3, CD2AP, CDC14A, CDC45,
CDKAL1, CELF2, CENPC, CENPE, CENPF, CENPP, CEP170, CEP290, CEP83, CEP85, CHAF1A, CHCHD2, CHD4, CHKA, CKAP5, CKB, CLIC1, CLNS1A, CLSPN, CMIP, CMSS1, CNKSR3, CNTNAP2, COXFA4, CRKL,
CSE1L, CTNNA1, CTPS1, CTSC, DCAF7, DCAKD, DCHS2, DDX10, DDX46, DDX50, DDX56, DENND1A, DHX15, DIAPH1, DIAPH3, DIP2B, DNA2, DNAJC1, DNAJC11, DNMT1, DNMT3B, DST, DTL, DYNC1H1, E2F3,
ECPAS, EGFL7, EHBP1, EIF2B3, EIF3H, EIF4G1, EIF4G3, ELOVL5, EML4, ENO1, EPB41L2, EPRS1, EPS15, ERI1, ETF1, EXOC6, EZH2, FAF1, FAM168A, FANCD2, FANCI, FARSA, FASN, FBXL13, FBXO46,
FBXW7, FGF13, FGGY, FKBP5, FLNA, FNBP1, FNBP4, FNDC3B, FOXK2, GAB2, GALNT2, GAN, GAPDH, GART, GATA2, GATAD2A, GBE1, GFOD1, GFPT1, GLUL, GMDS, GNAQ, GNL2, GPC5, GSE1,
GTF2E2, H3-3B, H4C8, HADHA, HDLBP, HEATR1, HNRNPH1, HNRNPR, HP1BP3, HPCAL1, HSP90B1, HSPA5, HSPA9, HSPG2, HYCC1, IARS1, IGF2BP1, IGF2BP2, IGF2BP3, IGFBP5, ILRUN, IMMP2L, IPO7, IQGAP1, ITGA5,
ITGB3BP, JMJD1C, KATNBL1, KAZN, KCNMB3, KCNQ5, KCTD11, KDM4B, KHDRBS1, KIF13A, KIF14, KIF15, KIF20B, KIF2A, KIF2C, KIF4A, KLHL22, KNL1, KNTC1, KPNB1, KRT18, KRT8, KSR1, LAPTM4B, LARP1B,
LARP4, LATS1, LBR, LDHA, LDLR, LETMD1, LIMS1, LIN28B, LIN52, LOC112694756, LRBA, LRIF1, LRP12, LRP8, LRRC61, LRRC8B, LYN, MACC1, MACF1, MACROD1, MAML2, MAP3K5, MAP4, MAP4K4, MAPK1,
MARCHF6, MAST2, MAST4, MBNL1, MBNL2, MBOAT2, MCAM, MCM10, MCM4, MCM7, MCU, MDN1, MEIOB, MEIS2, MGA, MICAL3, MKI67, MLXIP, MOB3B, MRPS27, MSH2, MTCH2, MTHFD1L, MTOR, MUSK,
MYB, MYBL2, MYDGF, MYO19, MYO1D, MYO3B, NAP1L1, NAP1L4, NARS2, NASP, NCALD, NCAM2, NCAPG2, NDC1, NDUFA10, NFATC3, NFE2L2, NIBAN1, NLN, NMU, NOP58, NPR2, NR3C1, NR6A1, NUP107,
NUP153, NUP205, NUP210, NUP93, NUP98, NUSAP1, OGT, OLA1, P2RX1, P4HA1, PA2G4, PACS1, PAFAH1B2, PAICS, PARD3B, PCDH9, PDCD11, PDE4DIP, PDIA3, PDIA4, PDS5A, PEAK1, PHACTR2, PHF12, PHGDH,
PIAS1, PKM, PKP4, PLCL1, PNPT1, POFUT4, POLA1, POLA2, POLE2, POLR2B, PPARGC1B, PPFIA1, PPM1E, PPP1R9B, PPP4R1, PRC1, PRDM10, PRIM2, PRKCA, PRKCB, PRKDC, PRPF40A, PRRC2C, PSMA1, PSMD14,
PSME4, PTBP2, PTMA, PTPN12, PUM2, PUS7, RAB11FIP1, RAB31, RAB8B, RAD51B, RAVER1, RBL1, RBM10, RBM15, RBM3, RBMX, RCSD1, RDH11, REV3L, RHOA, RNF157, RNF213, RNF4, RPF2, RPL23A,
RPL27A, RPL5, RPLP2, RPS4X, RTN4, RUNX1, RYBP, S100PBP, SAMD4A, SAMSN1, SCD, SCFD2, SCLT1, SCMH1, SCN9A, SEL1L3, SEMA4B, SEPTIN11, SERBP1, SET, SF3A3, SH2B3, SLC16A1, SLC19A1, SLC1A5,
SLC20A1, SLC25A1, SLC2A3, SLC38A1, SLC39A11, SLC3A2, SLC5A3, SLC6A6, SLC71A2, SMAD3, SMARCA4, SMARCC1, SMC4, SMC6, SMYD3, SND1, SNX29, SORCS1, SORT1, SOS1, SPATS2L, SPC25, SPIRE1, SPRED2, SPTBN1,
SRGN, SRPK1, SRPK2, SRRM1, SSH2, SSR1, ST6GAL1, STAG2, STAT5A, STIL, STMN1, STRN3, STXBP5, SUPT3H, SYNCRIP, TAF15, TAF3, TBL1XR1, TCOF1, TGFB1, THADA, TIMM17A, TIMP1, TMEM116, TNFAIP8,
TNFRSF10B, TNIK, TNPO2, TOP2A, TPR, TPST2, TPX2, TRAK1, TRAP1, TRAPPC9, TRIM27, TRIM28, TRNAU1AP, TSC22D2, TTC7B, TUBB, U2SURP, UBAC2, UBE2K, UBE2L3, UNC13D, URB1, USP32, USP37, USP48,
USP6NL, VAPA, VCL, VIM, VOPP1, VPS72, VRK1, WARS1, WASF2, WDFY2, WT1, WWC2, WWOX, XPO1, XRCC2, XRCC5, YAF2, YARS1, YDJC, YES1, ZEB2, ZFPM2, ZNF106, ZNF280B, ZNF367
